Organism: Homo sapiens
Source: Enrichr library LINCS L1000 Chem Pert
Set type: genes differentially expressed after treatment with a drug or compound
Resource: https://clue.io/

Up-regulated or higher (60):
PRKAG2 CCL25 HCFC2 FERRY3 EDA DOCK9 JUN CYB5B STXBP2 BCR HIGD2A FBXL12 ADCY2 HAVCR1 ATXN10 CYP2A7 CROCC APOE GYS1 PCLAF ASRGL1 CEP72 BTF3P11 UBE2C CDHR1
CPA4 ANP32A SNCA EPOR SMC1A MNAT1 KIF5C CERS4 PKP3 PTK2B ATP11A NR2F6 CASP6 CTBP2 TCERG1 RMC1 JPT2 SYNGR3 MAIP1 RHOV CDH3 ADH5 ABCA4 GABRB3 AKR1C1
HIGD1B ESR1 GRID2 NOSIP CCR9 DHRS12 ELAVL1 SYK HSD17B11 PPIL2

Down-regulated or lower (22):
- ALDH9A1 (aldehyde dehydrogenase 9 family member A1)
- ALDOA (aldolase, fructose-bisphosphate A)
- ANKRA2 (ankyrin repeat family A member 2)
- ATRX (ATRX chromatin remodeler)
- CHD3 (chromodomain helicase DNA binding protein 3)
- CLEC1B (C-type lectin domain family 1 member B)
- CROCCP3 (CROCC pseudogene 3)
- CXCL2 (C-X-C motif chemokine ligand 2)
- DAXX (death domain associated protein)
- DKC1 (dyskerin pseudouridine synthase 1)
- EID1 (EP300 interacting inhibitor of differentiation 1)
- FLAD1 (flavin adenine dinucleotide synthetase 1)
- FLJ11292
- GABRR2 (gamma-aminobutyric acid type A receptor subunit rho2)
- GNPAT (glyceronephosphate O-acyltransferase)
- IGHM (immunoglobulin heavy constant mu)
- KATNA1 (katanin catalytic subunit A1)
- KIF3B (kinesin family member 3B)
- LYRM1 (LYR motif containing 1)
- MPP3 (MAGUK p55 scaffold protein 3)
- NR4A2 (nuclear receptor subfamily 4 group A member 2)
- POP4 (POP4 ribonuclease P/MRP subunit)

Set: CPC020 A375 6H-BRD-K64517075-10.0
